Rifabutin-1500 mg/kg in CMC-Rat-Kidney-1d
Rattus norvegicus, Enrichr library DrugMatrix

Set type: genes differentially expressed in rat or human cells and tissues after a compound
Resource: https://ntp.niehs.nih.gov/drugmatrix/

Up-regulated or higher (324):
Abcb6, Acaa1b, Acaa2, Acadl, Acadvl, Ackr3, Acly, Acsl4, Actl6a, Adh1c, Adss2, Akr1a1, Akr7a3, Amhr2, Anpep, Anxa1, Arfgap3, Arhgap21, Arl1, Arl4a, Arl6ip5, Armcx3, Aspg, Atf3, Atp1b1,
Atp5mc2, Atp6v0b, B3GNT1, Bag3, Baiap2, Bles03, Bola1, Bri3, Bsg, Btg2, C18h18orf32, C1h11orf58, C5h1orf210, Calm3, Ccdc12, Ccn2, Ccng1, Cd99l2, Cdc50a, Cdc50b, Cdh1, Cdhr5, Cdk1, Cdk11bl1, Cdv3l1,
Cebpd, Cggbp1, Chd1l, Chmp5, Clk4, Clpp, Cmbl, Cnn3, Col4a5, Cope, Cops4, Coq3, Cox14, Cox7b, Cpeb4, Cpt1a, Crem, Cstb, Ctla2a, Ctsl, Cwc27, Cyb5a, Dab2ip, Dao, Dcn,
Ddi2, Dennd6a, Depp1, Diaph1, Dlc1, Dnaja2, Dnajb9, Dnajc15, Dpp4, Dpyd, Dram2, Dus1l, Dusp11, Eif2s1, Eif4a1, Eif4e, Eif5, Enpep, Ephx2, Erlin1, Etnk1, Exosc4, Ezr, Fahd2a, Fam76a,
Fbxw5, Fcgrt, Fgf9, Fkbp5, Fmc1, Fth1, Fuca1, Fuom, G0s2, G6pc1, Gadd45a, Gbe1, Gclc, Gdi2, Gldc, Glod5, Glyatl2, Gnmt, Gnpnat1, Gphn, Gpx3, Grpel1, Gss, Gsta2, Gstp1,
Gstt3, Gtf2b, Haao, Hadh, Hadhb, Hdip1, Herpud1, Hexa, Hif1a, HIST1H4B, Hnrnpm, Hprt1, Hspa5, Hspa8, Hspe1, Id1, Ifrd1, Igfbp2, Irak2, Itm2c, Itpa, Itprid2, Jade1, Kcna2, Kdelr2,
Kgd4, Khk, Klc4, Klf6, Klf9, Klk1b3, Pnp, Lamtor1, Lmbrd1, Lmcd1, Lrpap1, Lrrc42, Ltap1, Manba, Manf, Mapk6, Med21, Mgp, Mif, Minpp1, Mmp11, Mmp14, Mpdu1, Mrpl15, Mrpl28,
Mtarc2, Napa, Nat8f3, Naxe, Ndel1, Ndufb8, Nedd8, Cbfb, Nipsnap1, Nlgn2, Nme1, Nr1h4, Odc1, Papss1, Park7, Paxx, Pbld1, Pcca, Pck1, Pdcd2, Pebp1, Pef1, Per1, Pfdn1, Pgcka1,
Phb2, Pi4ka, Pitrm1, Plat, Plekhf1, Pmpca, Pnpla2, Pnpt1, Ppa1, Ppfia4, Ppp1cb, Prdx2, Prelid1, Prodh1, Prodh2, Prps1, Psma5, Psmb3, Psmb7, Rab11a, Rab11fip5, Rab17, Rapgef5, Rbis, Rbp1,
Rbpms, Resf1, RGD1564906, Rgs2, Rhoc, Rin2, Rnf128, Rnf139, Rnls, Rpl10, Rpl32, Rpl39, Rps10, Rps15, Rps17, Rps3a, Rps6, Rps8, Rtcb, Sar1b, Scn1b, Sctr, Sec23b, Selenof, Selenoh,
Sephs2, Sertad1, Shmt2, Slc17a5, Slc19a1, Slc22a18, Slc22a2, Slc25a25, Slc25a33, Slc25a4, Slc2a5, Slc3a1, Slc44a4, Slc45a4, Slc6a18, Slc9a3, Slco1a8, Snx5, Sod2, Spns1, Spsb1, Sptbn1, St3gal6, Stat3, Stt3b,
Stx5, Sult1a1, Taf11, Tagln2, Tarbp2, Tbca, Tceal9, Tcp1, Tfam, Tgm2, Thada, Thnsl2, Timm10, Timm13, Tm9sf2, Tmed7, Tmem116, Tmem14c, Tmem223, Tmem252, Tmem256, Tmlhe, Tnfrsf12a, Tns1, Trappc2,
Trim35, Trpm7, Tsc22d3, Tsku, Tst, Txn1, Txnip, Tyro3, Ube2b, Ubl3, Ugdh, UGT1A6, Umod, Use1, Uso1, Usp2, Usp5, Vmp1, Wapl, Wdr11, Wls, Wtap, Yrdc, Ythdf3

Down-regulated or lower (276):
Acy1 Ndufaf8 Cbx6 Glul Rdh16 Cryz Aif1 Pnrc2 Myh9 Mrps35 Hnrnpk Bach1 Atp5pb Ppp1ca Mpst Mrps12 Tagln Ndufb5 Ctsh Mrpl27 Rpl10a Stmn1 Tln1 Aldh6a1 Hmgn1
Lrp2 Slc25a3 Anapc5 Dctn5 Sypl1 Ndufs6 Eif4g2 Igfbp3 Micos10 Isyna1 Spp2 LOC302085 Idh3g Rpl29 Cela1 Copg1 Lman2l Cops9 Snw1 Trir Prdx1 Chpt1 Rhot1 Tmem134 Col6a3
Rps5 Ldhb Cd74 Eef1b2 Slc7a12 Sod1 Pccb Echs1 Kiaa1191 Cxxc5 Iah1 Stard7 Gabarap Ip6k1 Cbr4 Dmgdh Wsb2 Nisch Ndufb10 Atp5mc3 Suclg1 Dusp7 Pgk1 Atp5mf Guk1
Hand1 Rnf130 Slc25a10 Abhd17c Eef2 Tsen34 Abhd14b Hddc3 Zbtb7a Cryab Cpq Degs1 Ccdc47 Swi5 Tpm4 Ppp2r1b Ca2 Nit1 Msrb1 Atp5f1c Sdhd Cltrn Psat1 Pecr Krt7
Anp32a Nptn Kmo Clp1 RT1-Da Mpc1 Cisd1 Apcs Slc4a4 Gatm Cfl1 Psph Maf Arhgdib Xylb Fbln5 Camk2n1 P4hb Med25 Ak4 Stmp1 Calb1 Fads1 Epcam Ndrg1
Cyp2e1 Tubb5 Aadat Mrpl11 RGD1561181 Ccni Acta2 Marchf6 Copb2 Dynll1 Sparc Hoga1 Immt Fmo3 Fh Smpd1 Trim28 Esd Atrnl1 Btbd1 Dgkg Rpsa Gk Kdelr1 Clta
Dstn Rpl6 Tardbp Taldo1 Acsm2 Akr1b1 Vdac3 Sumo3 Nrep Mrfap1 Pan3 Acss2 Ybx1 Crtap Wbp2 Ndufa3 Kctd6 Selenop Nit2 Ranbp1 Pole4 Eva1b Psmc4 Pyroxd2 Marcks
Crym PTHR1 Palm2akap2 Ndufb7 Plau Timm8a1 Upb1 Abca2 Rnasek Slc6a8 Psma4 Tff3 Ltbp4 Hnrnpf Hsbp1 Pcolce Lyz2 Atp5f1d Eci3 Rps11 Cd63 Kmt5a Mpnd Ninj1 Nudt4
Pabir1 Plac8 Ces1c Nme2 Oxa1l Pgrmc1 Prph Ak3 Ctbp1 Fam120a Rab11b Tomm20 Folr1 Fxyd2 Sert1 Zfp36l1 Zmat2 Nek9 Rida Comt Tatdn2 Lgals3bp Psmc2 Uqcrc2 Tmbim6
Cxcl12 Mcrip2 Mrps16 Mxd4 Eef1g Bckdk Pcbp1 Rere Vdac2 LOC100910973 Dusp3 Ndufs7 Nap1l4 Spp1 Dnpep Mrpl18 Atp5mc1 Slc37a4 Pdia3 Smad5 Coa5 Mtch2 Atp5f1a Retsat Slc7a9
Exosc7 Hibadh Cox5a Isoc2b Cpd Gamt Slc29a3 Uqcrh Hsd11b2 Tmem183a Igfbp5 Pts Dcxr Kmt5c Sdhb Adi1 S100a4 Ptpn11 Cycs Pxmp2 Hao2 Rack1 Tubb4b Sccpdh Kank1
C13h1orf115
